# GSE173405_3_v_0_dmba_mouse

Organism: Mus musculus (genes given as human orthologs)
Source: Harmonizome dataset RummaGEO Drug Perturbation Signatures
Set type: drug perturbation
Association: gene-drug perturbation associations by differential expression of gene following drug perturbation
Measurement: gene expression by RNA-seq

control cip2a / mouse mammary gland cells strain/ c57bl/6jx129 vs dmba treated endpoint cip2a / mouse mammary gland cells strain/ c57bl/6jx129 6x samples sacrificed due induced tumors (RummaGEO, )

Decreased expression (328):
HSD17B7, NTN3, F2RL3, LEMD3, DDX21, IL12B, BPIFB4, HSPA1L, CCSER2, RNF20, ABCC1, CDK14, OR13D1, TIA1, HIVEP2, ZIC1, MBD4, GPR33, SLC25A31, GK5, GRK3, MIGA1, MCF2, FAM237B, AGFG1,
LRRK2, RAB39B, TARS1, TGS1, DCAF7, DCBLD2, ZNF25, OSBP, SCN2A, SEMA3C, ANKIB1, TUBGCP6, PRR14L, MYBL1, SASS6, EFR3A, GALNT1, ANK2, PDS5B, RPS6KA2, NCR1, RFX7, CENPW, CCR8, TSPYL5,
SP3, USP1, ATAD5, LRRC55, TUBGCP5, DENND4A, IL12RB2, LIN9, ARID1A, TMEM178B, CKAP5, C2CD5, ZBTB1, CCR6, SAMD4A, MSH6, RALGPS1, TARDBP, GALNT7, CLCN6, LRRC23, JARID2, BCOR, NOPCHAP1, TTC28,
HEATR5A, HUS1, MORC3, TBR1, GYPC, BMP5, PKNOX1, HNRNPH1, IKZF2, IBTK, CD40LG, TLR5, STK10, ZNF518A, CYLD, NCAPG2, CCNG2, PPAT, HEPACAM2, SLC16A12, URB2, PPIP5K2, BCLAF3, MYO9A, ARAP2,
PNRC2, ZFPM2, ZC3H13, HECTD2, KRT25, LKAAEAR1, PFAS, POGZ, ZBTB26, NID1, PRDM15, TRMT2B, KLHL20, RBL1, CACNA2D2, AMOT, ADAMTS12, CTDSPL2, MIA3, AMOTL1, HFE, ZNF180, S1PR5, NPY4R, DOCK4,
ZSCAN20, ZBTB37, ADAM12, SRCAP, PLA2G2E, CCDC50, PRKACB, RRAGB, ZNF287, CRB1, TAF2, CENPC, ADAM17, PDS5A, HYDIN, ARL14EP, ARHGAP6, PRPF4, PLAAT1, SETD7, CEP135, HERC2, TRIM33, SLC60A1, UTP20,
ZNF382, GH1, TSPYL4, HAS3, POPDC2, COL6A6, VENTX, DPY19L1, IFT80, PKD2L2, SHISA4, BOD1L1, UST, USP28, NOCT, PAQR7, CREB1, CCDC88A, DGCR8, SMTNL2, RNF186, DNAI3, NFATC3, EPB41, RNF111,
IWS1, ANKFY1, AGO2, SMCHD1, WNK1, AP4E1, C3orf70, MYEF2, SGPP2, PFKFB4, RHOBTB2, FER1L6, QRSL1, NCAN, EXD2, ATRNL1, MAPK1, NID2, USP42, MSL2, PRMT8, POU4F1, DOT1L, HERC3, GNAI3,
GON4L, ABI3BP, FAM13B, MAP2K6, NUP153, LIMS1, WASHC4, SPATC1, SLC16A5, CCDC125, RSPH14, PPP1R3E, LYNX1, DNMT3A, FOXL2, RFX5, SLC2A13, BIRC6, ZPBP, ZFP62, TANK, JRKL, GRB14, C1orf74, CC2D2B,
ZNF236, C20orf141, ETAA1, SMG1, PRDM10, GPATCH2L, CNOT1, FFAR3, GABPB2, VWA5B1, CEP68, ALDH1L2, HERC6, ZP3, SPG11, BZW1, CYFIP1, ZMYM1, ATF7IP, TTBK2, NCOA2, PIK3C2B, XYLT1, GBX2, RASGRP3,
ACTR2, DDX19B, NUP160, LACC1, RIF1, CRKL, SPATA19, BFSP1, ATP7B, SESN3, DCP1A, GEN1, KDM1B, ANKHD1, KRT35, SNCB, AZIN1, MYH15, CNTD1, DNASE1, RFC1, CDH4, SNX18, STMND1, LONRF2,
EIF3A, NVL, CHD7, PAPOLB, SYCE1, SMIM17, LYPD6, AGK, SCN9A, DCLK3, NANOS1, MDC1, KDM6A, XPO1, ATP2B1, LUC7L3, TTF1, HCFC1, MDN1, SLC29A3, KNDC1, RAPH1, MASP2, CLASP1, ERCC6,
BLACAT1, C14orf132, RTEL1, RBM28, WDR44, ACOXL, CHRNB4, PROZ, KCNQ5, PTPRE, RAB30, NIPA2, TRAK2, TIAM1, PALB2, GJC3, NCKAP1, LOC124904660, IRGC, DHX57, CPNE4, PRXL2B, KIAA0825, MFAP3, AQR,
ZNF541, PHF6, IFNAR1

Study: GSE173405
Link: https://rummageo.com/term-search?q=GSE173405
